Organism: Homo sapiens
Source: Enrichr library LINCS L1000 Chem Pert
Set type: genes differentially expressed after treatment with a drug or compound
Resource: https://clue.io/

Up-regulated or higher (161):
AASS ABHD2 ACAA2 ACSF2 ACTG1 ADAM17 ADCY2 ADH5 AGL AKR1B1 AMDHD2 ANGPT2 ANKRA2 ANKRD12 ANP32A AP2S1 APOE AQP1 ARHGAP28 ARHGAP35 ARHGEF15 ARHGEF3 ASMTL ASRGL1 ATG4A
ATP11A AZGP1P1 BAP1 BATF BAZ2A BIN1 BLTP1 BNC2 BRD3OS BRWD1 C11ORF48 C1QA C5 CA14 CACNG4 CACNG5 CALU CAPZA2 CASP1 CCDC106 CCDC25 CCHCR1 CCL25 CCND1 CCR9
CCT8 CD244 CDC40 CDHR1 CEP72 CEP76 CH25H CLDN7 CMAS CNMD CNTN1 COCH COL1A1 COPZ1 CPA2 CPD CREB1 CST8 CTBP1 DCAF10 DCAF11 DDB1 DDIT4 DDX28 DNAI2
DR1 DRD1 DTNB E2F2 ENSA EP300 EPHA3 EPOR ERLIN1 ESR1 ETV5 EZH2 FAM149B1 FBXL12 FFAR2 FRMPD1 GABRB3 GHR GPR107 GPR22 GRWD1 GSC2 HADH HAGH HDC
HEBP1 HEMK1 HEY1 HIGD2A HLF HLTF HNF4G HNRNPAB HOMER2 HSD17B11 HSPG2 IDS IKBKB IL21R INTS3 IRS4 ITPR1 JPT2 JUN KAT7 KDM5B KHDRBS3 KIF15 KIF2C LSM14A
MAIP1 MARS1 MBNL3 MNAT1 NABP1 NCKAP1 NOTCH1 NOX4 NR3C1 NUSAP1 OR2J3 PATJ PAX4 PKP3 PLCE1 PMM2 PRY RBMX RNF167 SH3BP5 SORBS3 SSBP2 SYNGR3 TBC1D1 TCERG1
TCTN1 TM9SF2 UBE2C UBQLN2 ULK2 URI1 VAV3 VWA7 XPNPEP2 ZNF821 ZNF83

Down-regulated or lower (139):
NENF, TBC1D31, APPBP2, ACAT1, CRYZ, FAM174B, CHL1, NUP133, AURKA, BBIP1, BABAM2, CACFD1, NRSN2, ACOT7, ELMO1, CCNK, EBP, ADAMTS2, JMJD6, OPLAH, AGER, TP53BP1, FOXK2, RECK, NGRN,
HROB, GGA1, FERMT2, ITGA2B, ADCK2, GPM6A, ASS1, HECTD3, IFNA2, BLMH, PSPH, FKBP1A, MAPKAPK2, ADK, CPNE6, ATIC, CACNA1I, CALM3, BUB1B, CDK10, CISD1, KIF14, TMCO1, CYBB, COPB2,
CDC27, POLG2, AAMDC, NCK2, AKR1C1, H2AC8, CCT7, PFKL, AGGF1, HAND2, ADAMTS7, FASTKD2, ECEL1, GRB10, ARL1, GPLD1, ICAM3, DDX3X, APEX1, PIK3R4, DMPK, FEV, ANK1, LPGAT1, GFI1B,
IGFBP1, CDH1, IKBKE, ZSCAN2, ARL3, CAPN3, PLCB3, HESX1, GPX7, SPAG7, DYNLL1, BNIP3L, OXCT1, ARL6IP4, NRAS, ATXN7L1, FBXW4P1, CPSF1, EFCAB14, BCL6, SOX11, PTPN21, DEGS1, ACTR5, NOS3,
AP3S2, ACKR1, CCNL2, DAP, STAT5B, RPN1, AMOT, DAB1, IGF2R, DOCK6, NUS1P3, CHRNA5, CSNK1A1, AIPL1, PSMD10, TRIM2, ADAM3A, GCNT3, COX7A2, CALU, BLNK, COL9A3, GARNL3, MSH6, CYP3A43,
PCM1, RASA1, ATP6V1D, FCAR, BLOC1S1, APAF1, CPOX, AMBN, CDC16, CLSTN1, CACNA1S, CTTN, EPHB1, ASB1

Gene set: CPC005 HT29 24H-cercosporin-10.0
